Organism: Homo sapiens
Source: Harmonizome dataset NIBR DRUG-seq U2OS MoA Box Gene Expression Profiles
Set type: drug perturbation
Association: gene-drug perturbation associations by differential expression of gene following drug perturbation
Measurement: gene expression by RNA-seq

Increased expression (5):
HSP90AB1, DTYMK, PPDPF, VAPA, ARHGEF39

Decreased expression (15):
- FAM53C (family with sequence similarity 53 member C)
- GPBP1L1 (GC-rich promoter binding protein 1 like 1)
- NUDT22 (nudix hydrolase 22)
- TBL2 (transducin beta like 2)
- CDC27 (cell division cycle 27)
- SLC25A21 (solute carrier family 25 member 21)
- SETD2 (SET domain containing 2, histone lysine methyltransferase)
- NCAPD3 (non-SMC condensin II complex subunit D3)
- SIRAL2 (SIR2 antiphage like 2)
- STK32C (serine/threonine kinase 32C)
- JPT1 (Jupiter microtubule associated homolog 1)
- ATP6AP1 (ATPase H+ transporting accessory protein 1)
- RBL1 (RB transcriptional corepressor like 1)
- ASCC1 (activating signal cointegrator 1 complex subunit 1)
- ALKBH3 (alkB homolog 3, alpha-ketoglutarate dependent dioxygenase)

Set: CA-48-JF51_0.01uM
Dose=0.01uM, 2-Hexynyladenosine, Adenosine A2A Agonists;Adenosine A3 Agonists targeting ADORA2A, ADORA3 (Novartis, 10020580)
Link: https://pubchem.ncbi.nlm.nih.gov/compound/10020580
